Plicamycin_NCI-H661
Homo sapiens, Harmonizome dataset Tahoe Therapeutics Tahoe 100M Perturbation Atlas

Plicamycin perturbation in NCI-H661 cell line (Tahoe Therapeutics)

Set type: drug perturbation
Association: gene-drug perturbation associations by differential expression of gene following drug perturbation
Measurement: gene expression by RNA-seq

Increased expression (100):
HSP90AB1, HSP90AA1, HSPD1, HNRNPA2B1, NPM1, PTMA, SET, DNAJC5, NFKBIA, WDR43, MATR3, EIF4G2, TMSB4X, TSC22D2, HNRNPU, TRIO, HMGA2, TPM3, MSN, FXR1, PSMD14, POLR2B, VAPA, CTNNB1, PABPC1,
HSPH1, GLS2, HNRNPH1, RBM25, EEF1A1, ZNF292, ANLN, STRN, FERMT2, BCLAF1, HNRNPH3, EIF5AL1, PABPN1, YWHAQ, ADAM9, GOLGA4, USP3, ACSL3, NFIB, DKC1, EIF4A2, PAPOLA, WAC, SIK3, HNRNPM,
EIF4G1, TBC1D12, DSTN, YWHAZ, EIF3A, H1-4, POTEF, CFL2, NCKAP1, CDC73, SERBP1, CCNL1, IPO7, TAF1D, SRRM1, HEY1, OLA1, SYNE2, MEMO1, YBX3, TRA2B, RPL7, PAWR, UBE2B, MKI67,
TFG, NAP1L1, PDE10A, RPL3, RPL19, PA2G4, GLO1, RNASE1, ANXA1, PFN1, CCT4, MYL6, USP6NL, HNRNPDL, RABGGTB, CHORDC1, LRRFIP2, OSBPL9, HMGCS1, YWHAE, PRRC2C, XPO1, RTN4, SMAD4, FEM1C

Decreased expression (100):
IMMP2L, HSPA5, CDH10, GPC3, BACH2, COL11A1, CTNNA2, CADM2, ERBB4, PCLO, HCN1, HS3ST5, CTNNA3, NTM, ADGRV1, PHIP, ANKRD33B, CDH6, COL1A2, ADGRL2, GALNTL6, PCDH9, GAPDH, PEG10, COL3A1,
RBMS3, RPS16, ROBO1, UACA, MAP4, CAMTA1, LRRC4C, RAPGEF2, KDM3A, RAD51B, TMTC2, LPIN2, SCD, STRN3, RALGAPA1, RPS8, PLPP1, CHD1, HECTD1, THOC2, MYO10, TPT1, SNX6, PRTG, CDH19,
VIM, WSB1, TAS2R14, TMSB10, GSE1, KMT2C, RFPL4B, SIPA1L3, PRKD1, GNAS, DOCK5, AHNAK, ZNF385D, ADNP, FNDC3B, NCOR1, TOX, PLEKHG1, ANKRD12, NCOR2, NEBL, NIPBL, TENM3, MEIS2, FNDC3A,
PHF21A, LRRN3, HS6ST2, SMYD3, ARHGEF4, SAMD4A, ZC3H12B, HMCN1, CSNK1A1, KCTD16, EMP1, HDAC9, RPL35A, NXN, CSMD3, BDP1, TTC28, P4HA1, SMG1, DYRK1A, COLGALT2, MDK, TNRC6B, PRKRIP1, NPAS3
